Organism: Homo sapiens
Source: Harmonizome dataset NIBR DRUG-seq U2OS MoA Box Gene Expression Profiles
Set type: drug perturbation
Association: gene-drug perturbation associations by differential expression of gene following drug perturbation
Measurement: gene expression by RNA-seq

Increased expression (3):
RPS15A, UQCRQ, GPRIN3

Decreased expression (5):
RPS7 TOP3B ZNF593 WASHC1 ANKS3

Gene list: CB-38-AW77_0.01uM
Dose=0.01uM, 2-Methyl-7-((3-methylthiophen-2-yl)(pyridin-2-ylamino)methyl)quinolin-8-ol, Apoptosis Inducers;Caspase Activators;Mcl-1 Inhibitors targeting MCL1 (Novartis, 2907292)
Link: https://pubchem.ncbi.nlm.nih.gov/compound/2907292
